Gene list: GSE140607 5 V 6 PIOGLITAZONE MOUSE
Species: Mus musculus
Database: Enrichr library RummaGEO DrugPerturbations 2025
Study: GSE140607
Set type: genes differentially expressed after treatment with a drug or compound
Resource: https://rummageo.com/

Up-regulated or higher (577):
Ube2g1, Akap11, Snx13, Pds5a, Ptbp2, Ghrl, Slc16a12, Nit2, Mrps18c, Ireb2, Ttc14, Svip, Ythdc2, Etfrf1, Tcaim, Yipf6, Zfp770, Tmsb4x, Ncoa4, Asah1, Itgb1, Prkdc, Akap9, Vps13c, Tmeff2,
Ankle2, Acap2, Cpne3, Mob1b, Heatr3, Pet117, Cep15, Snrpb2, Rpgr, Azin2, Hltf, Syap1, Naa50, Sp3, Sort1, Nxt2, Zfp182, Eif4b, Snapin, Hsd17b7, Kpna1, Iws1, Dock4, Mtmr6, Rb1,
Fyttd1, Snap23, Smurf2, Msmo1, Smc5, Ebna1bp2, Chd6, Ubr7, Otud6b, Ube3a, Ube2b, Tbc1d8b, Cwf19l2, Psme4, Dnajc21, Ctcf, Gsap, Eif4g2, Tfb2m, Idi1, Gtf2a2, Mgam, Api5, Bcap29, Dcun1d1,
Vcpip1, Fam91a1, Usp25, Wbp4, Ate1, Klhl9, Kat2b, Top2b, Nucleolin, Eif2ak2, Pigg, Tmed7, Atg5, Hspd1, Ncald, Pcmtd2, Gtpbp10, Mterf2, Usp9x, Magi3, Ctbs, Ddx46, Mctp2, Dnajb14, Dnajc13,
Septin7, Parp14, Ap3s1, Larp4, F8, Crbn, Phtf2, Armcx5, Bmpr2, Ogfr, Ccdc186, Ddx6, Nol7, Brwd3, Cped1, Marchf7, Klf12, Vps37a, Naaladl2, Ubxn7, Rab5a, Usp34, Herc4, Mcf2, Nrp1,
Rev3l, Cfh, Slc38a4, Krcc1, Hc, Galnt4, Reps2, U2surp, Gna14, Neb, Sepsecs, Lypla1, Ccdc184, Lrrc57, Ctdspl2, Trip12, Selenot, Sanbr, Nmi, Fam76b, Pnpla8, Oxr1, Ufl1, Nr3c1, Kdm7a,
Itga1, Cul5, Hnrnph2, Kbtbd7, Vps4b, Ice2, Mbtd1, Meiob, Daam1, Eea1, Mtrfr, Arl5b, Cibar1, Gabpa, Ubr3, Psd3, Inpp5f, Syncrip, Mpv17l, Hook1, Cdkl2, Ythdf3, Sarnp, Ptbp3, Tdrd3,
Cdc42, Pah, Smim15, Aldh6a1, Emc2, Tmx3, Etfdh, Ankrd13c, Iqgap2, Ranbp2, Dpm1, Stag2, Adam10, Rps6kb1, Zhx1, Cops2, Xiap, Hectd1, Utrn, Psmc6, Ulk2, Tfpi, Slmap, Slc40a1, WASHC2C,
Atl3, Rpap3, Hsd17b4, Eif3e, Brd7, Zbtb6, Ppp1cb, Mipep, Slc10a5, Trip11, Cpt1a, Rb1cc1, Copg2, Nostrin, Manea, Abcc2, Sec62, Rpe, Tgs1, Azin1, Rasa1, Mettl5, Atm, Zfp367, Hnrnpk,
Man2a1, Dnajb4, Blmh, Slc17a8, Hpf1, Wdfy1, Enpp2, Ppat, Plaa, Slc25a13, Ubr1, Srbd1, Rnf128, Arb2a, Alg6, Herc6, Rsrc2, Rlig1, Cct6a, Tnik, Smc6, ZNF292, Pus10, Sacm1l, Capza2,
Cyp7a1, Usp45, Tor1aip2, Dennd5b, Tmx4, Lmbrd1, Rc3h1, G3bp2, Il13ra1, Atad1, Vps54, Dop1a, Cbx5, Hnrnpr, Rarres2, Tnfsf10, Rnf138, Arhgap5, Nbn, Ltn1, Lin7c, Mfsd1, Dld, Man1a2, Gxylt1,
Mmut, Macf1, Odf2l, Bivm, Dpp8, Cdc37l1, Mtpap, Mtif2, Itch, Lmo7, Mapk1, Ube2d3, Upp2, Tomm70a, Eif1ax, Mtpn, Rnf217, Asdurf, Vps13a, Scai, Cd55, Tasor, Scfd1, Insr, Parp9,
Opa1, Zmym2, Acvr2a, Rp2, Gkap1, Wrn, Cyb5d1, Srd5a2, Fnip1, Ube2w, Ferry3, Sub1, Lmbrd2, Plpp3, Mindy3, Upf3b, Klhl28, Erbin, Tbc1d32, Cmtm6, Hmgn2, Mitd1, Ggh, Mysm1, Dram2,
Acadm, Slc35a3, Dennd6a, Prpf40a, Rhoa, N4bp2, Tlcd4, Cul4b, Ssb, Igf1, Ccdc30, Pde3b, Mtrex, Cyld, Pcmtd1, Smc3, Suz12, Lgr4, Fmr1, Scrn3, Luc7l2, Mib1, Myo9a, Vps35, Cetn2,
Usp24, Homer1, Wdr11, Rnf13, Cox20, Adap2, Sdc2, Lnpk, Nox4, Fgd4, Vma21, Chac2, Rasgrp3, Gng5, Nek7, Sclt1, Sec24a, Phldb2, Cog5, Triap1, Pnpt1, Taok1, Ubxn2a, Chm, Apob,
Abcb7, Cab39l, Fndc3a, Vps26a, Nipbl, Acbd5, Cetn3, Sucla2, Ecpas, Rap1a, Guf1, Mrpl50, Mzt1, Dok5, Rpf2, Arfgef1, Polr2b, Gda, Pkn2, Tmed2, Wwp1, Rsl1d1, Rpl22l1, Slf1, Zfp800,
Elmod2, Bche, Snx14, Gpr155, Commd3, Bltp2, Eif2a, Bhmt, Usp8, Blvra, Agmo, Tstd1, Abat, Zfp62, Fam199x, Xkr9, Gng10, Nedd1, A1cf, Ciao2a, Prpf39, Erap1, Gtf2e2, Xrn1, Bpnt2,
Rfc1, Ap5m1, Tax1bp1, Cnot6, Tut7, Tank, Ube4a, Golgb1, Rnft1, Ttpa, Tpp2, Snw1, Pkn1, Gmps, Usp38, Zfp654, Pno1, Ndfip1, Rock1, Mospd2, Adgrl4, Calb1, Trappc13, Rdm1, Yipf4,
Zfp148, Socs4, Sumo1, Map3k2, Lrif1, Dhx15, Bltp3b, Yme1l1, Chuk, Wapl, Srpk2, Gck, Ccdc47, Cr1l, Cnot6l, Npffr1, Bltp1, G2e3, Klhl5, Fsaf1, Dmd, Lpgat1, Zbtb33, Hspa4, Ankrd33b,
Esco1, Znrf2, Slc71a2, Pals1, Lpp, Acadsb, Vps13b, Psmd6, Rdx, SLCO1B3, Cpox, Hmgb1, Rapgef6, Spopl, Samtor, Nt5dc1, Yes1, Shprh, Bbx, Ttc39b, Pds5b, Trpm7, Dcun1d5, Washc4, Atp11c,
Gpalpp1, Slc72a1, Drc8, Pank3, Ccdc122, Sh3bgrl, Setd3, Ddx3x, Ppid, Colec10, Zyg11b, Hnrnpa2b1, Map4k3, Atp13a3, Togaram1, Mtmr1, Slc30a7, Rabgap1l, Ube2q2, Agbl3, Ttc33, Thoc1, Atrx, ZNF644, Upf2,
Ramac, Hmgcs1, Ell2, Ifih1, Pdpr, Hcrtr2, Luc7l3, Mapk8, Calcrl, Chic1, Mpdz, Matr3, Brcc3, Cyp4v3, Ndufs1, Ago3, Lztfl1, ZNF597, Nr3c2, Fcho2, Strn, Dek, Man1a, Orc4, YAE1,
Ccnc, Ddx5, Lama3, Trim23, Nkap, Pikfyve, Bclaf1, Scoc, Cab39, Zfp638, Ccni, Pdcd10, Npm1, Nr2c1, Nln, Hadhb, Ccdc50, Necab1, Fam161a, Mier1, Dennd4c, Rnf141, Hipk3, Coq3, Fbxo3,
C1d, Cnot7

Down-regulated or lower (1192):
Plin2, Naa80, Gsg1l, Lrfn3, Nedd4l, Septin3, Zbtb7b, Sars2, Snd1, Tor1a, Ccnd3, Gtpbp6, Tcf25, Megf8, Fut1, Mapk8ip3, Pdlim7, Xpo6, Crtap, Hmga1, Idh3g, Plin3, Iqsec1, Foxp4, B4galt3,
Gabarap, Ss18l1, Tfe3, Vps37b, Arhgap1, Kctd13, Ppp5c, Lca5l, Efcab8, Sumo3, Sf3a1, Crtc1, Tmem178b, Taf8, Rab11b, Plppr2, ZNF384, Ocel1, Pomt1, Jpt1, Scaf1, Rab11fip3, Ankrd11, Dus3l, Prr36,
2900026A02Rik, Ctnnd2, Ctrl, Elovl1, Prr13, Cbln3, Aanat, St3gal1, Pomgnt2, Lgals1, Mical2, E2f4, Hdac6, L1cam, Ints5, Slc35f2, Vnn1, Rapgefl1, Gga1, Tnfrsf4, Camk1, Arf3, Catsperq, Adprs, Pi4kb,
Cnot3, Smim1, Top3b, Slc9a1, Pcbp1, Unc93b1, Ciapin1, G6pc3, Adora1, Sin3b, Sfi1, Apoa4, Crip2, Tenm1, Prrc1, Spock3, Eif3d, Pfkl, Zswim8, Naif1, Farsa, Mpi, Mus81, Wiz, Plec,
Mbd3, Galnt16, Babam2, Or5i1, Cd3d, Plpp2, Idh2, Fxr2, Med26, Cdk18, Cdipt, Egln2, Cfap251, Lrig1, Litaf, Grk2, Dusp23, Rhbdf2, Ehbp1l1, Cmip, Ctsz, Ppard, Trappc9, Mbd6, Med24,
Arf1, Srf, Lrp10, Larp1, Rnpepl1, Ctsa, Map2k7, Zfp523, Camk2n1, Yipf3, Itga5, Ttl, Khsrp, Orai1, Tmem91, Sec31a, Dact2, Bscl2, Alpl, Srprb, Atp6v0c, Cstpp1, Zbtb17, Ipo13, Slitrk4,
Zc3h10, Tom1l2, Cenpw, Mad2l2, Inppl1, Sgce, Olig1, Vps9d1, Shfl, Pkig, Ankle1, Tgfbr3l, Zfp341, Pgghg, Fam131c, Rbm38, Fndc5, Creld1, POM121C, Ccdc97, Itga2b, Hnf1a, Tbc1d13, Nlgn2, Polr3h,
B4galnt1, Setd1a, Phf1, Vars2, Rufy4, Bysl, Insl3, Slc25a10, Ankrd23, Flii, Tubb4b, Srrm2, Polrmt, Fam219a, Csk, Unc119, Tmem147, F2rl1, Qtrt1, Klf17, Slc35f3, Triobp, Slc35a4, Hsf1, Plod1,
Wdr54, Foxj2, Cdk16, Igsf8, Rfx2, Tubg1, Plpp5, Samd1, Smim24, Sgta, Mon1a, Man1c1, Sidt2, Tesk1, Dazap1, Mxd4, Ttll1, Chd7, Psmd8, Gabrg1, Pigb, Itga3, Tmem109, Pkn1, Scamp4,
Kdm6b, Trip6, Rnf44, Lsr, Plod3, Ccdc116, Zcchc14, Nosip, ZNF623, Ltb4r2, Ttc7b, Atp5f1d, Aimp2, Tmppe, Surf4, Minar1, Wfs1, Bcl9l, Tmem214, Sirt6, Vps72, Bop1, Map3k11, Ergic3, Kctd15,
Dscc1, Il22ra1, Vps18, Scrib, ZNF408, Skic2, Kansl1, Pygo2, Nrbp1, Muc6, Cstf1, Nfkbib, U2af2, Asb6, Cops3, Zbtb22, Eme1, Sema4a, Rps6ka1, Gnas, Ldb3, P3h1, Adamtsl4, Ptges, Nrl,
Fam53a, Mier2, Alkbh3, Tuba1b, Lmntd2, Gmeb2, Armc5, Syvn1, Ubiad1, Cebpb, Atg16l2, Ppp2r1a, Dpp10, Trerf1, Aaas, Pak4, Ndrg3, Caskin2, Slc75a1, Alkbh4, Slc39a13, Sfrp4, Ikbke, Nhsl3, Capn1,
Tmem176a, Dcakd, Apba3, Clasrp, Nectin2, Chga, Tsc2, Slc12a4, Rfx1, Usp27x, Zfp579, Atp13a2, Pias4, Colgalt1, Babam1, Agap3, Tkt, Slc25a1, Arl14epl, Tmem141, Sympk, Fry, Phc1, Ihh, Rab35,
Gdi1, Atosb, Rhbdf1, Trpc4ap, Btbd6, Clstn3, Tmt1b, Hras, Slc6a6, Arid3b, Drap1, Proser3, Szt2, Opa3, Tigd3, Fasn, Tmem177, Anxa7, Cc2d1a, Med12, Vps37c, Poc1a, Fam220a, Lad1, Slc5a11,
Zfp524, Gatad2a, Ifrd2, Cacna1e, Ppan, Bcl7b, Dvl1, Hs6st1, Akt1, Supt3, Hapln4, Pitpnm2, Fbxw9, Slitrk3, Ube2m, Sars1, Nol3, Rasgrf1, Folr1, Vasn, Hepacam2, Rbms2, Cdc34, Capns1, Atf5,
Snx3, Rptor, Mfsd12, Rusc1, Atp13a1, Ocstamp, Sox13, Slco5a1, Mettl22, Slc4a2, Anapc2, Cadm2, Lhx6, Tspan14, Mast2, Rce1, Fgfrl1, Crtc2, Shq1, Plscr3, Tufm, Ppp2r5b, Zfp689, Ehd1, Dnah8,
Sack1g, Edc4, Pelo, Rab1b, Pear1, Cidea, Tepsin, Ncln, Pigq, Cbs, Mars1, Zfp668, Ube2o, E4f1, Cd27, Nelfa, Mad2l1bp, Kdm4b, Orai3, Pld3, Prickle3, Zfand3, Ube2s, Proser1, Ampd2,
Tbc1d25, Phldb3, Abhd17c, Crybg2, Pnpla3, Eif2d, Zswim4, Tmem94, Tnk2, Ptprcap, Dpp9, Apcdd1, Hps1, Ctsd, Tmem154, Zmiz1, Ap2a1, Clu, Prpf19, Polr2e, Fbxw5, Dot1l, Nos1, Gabra2, Trim3,
Vps33b, Ptms, Cptp, Kmt5c, Fam20c, Slc38a7, Trabd, Siah3, Lrfn5, Unc79, Rnf185, Tmem259, Slc17a9, Arid1a, Camsap3, Asap2, Ctbp1, Spns1, Prss8, Cngb1, Zmiz2, Chpf, F12, Ppp1r8, Emp3,
Faah, Lzts2, Dhdds, Zc3h3, Zfp46, Tspo2, Lemd2, Ccnq, Ankrd13b, Cdk2ap2, Akt2, Nacc1, Ap2m1, Fbxo46, Lrrc47, Cdc25b, Dusp1, Snx22, Spryd3, Mylk4, RABL2B, B4galt7, Myrf, Cacng7, Slc35f6,
Gapdhs, Serinc2, Arrb2, Ssh3, Acap3, Pgd, Zdhhc8, Tnr, Cdk10, Ncdn, Adrm1, Keap1, Aldoa, Ndufs7, Napepld, Prop1, Zfp598, Rab3d, Nfic, Tcf7l1, Mid1ip1, Arsb, Mrtfa, Thap4, Dnase2a,
Micall1, Crlf2, Ntmt1, Slc6a8, Tacr1, Spred3, Cdkn1a, Actn4, Cops7a, Lrrc10b, Eif2b4, Nr2f6, Gtf2ird2, Slc27a4, Ggt6, Nr1i2, Cacna2d4, Gaa, Atg2a, Snrpa, Zfp628, Ap2a2, Sap25, Lrch4, Nagpa, Arrdc1,
Nfyc, Mnt, Pced1a, Fgf21, Ncstn, Slc6a17, Atg13, Aurkaip1, Cdc42ep2, Rbck1, Rin3, Kmt2b, Kmt2d, Tbc1d22b, Fkbp1a, Smim41, Gorasp2, Gadl1, Maea, Pold1, Dtnbp1, Fbrsl1, Als2cl, Ncor2, Dcaf15, Slc9b2,
Bpifc, Plekhh3, Zdhhc18, Rere, Endog, Blcap, Mogs, Nr1h2, Slc38a12, Ptprn, Rab3c, Slc6a13, Zfp865, Os9, Lrrc51, Tssc4, Tchp, Alkbh6, Fgfr3, Htr1b, Xab2, Maged1, Ap3s2, Atxn2, Fam110a,
Tmub2, Med29, Cdk9, Fbxl6, Ttyh2, Gpr37, Rbpms, Bcr, Phospho1, Rph3al, Cdc42bpg, Arl11, Fyb1, E2f2, Hyal2, Rnf31, Rnf146, Map1s, Ulk3, Tomm40, Atn1, Cnnm3, Pkn3, Mau2, Slc52a2,
Med16, Itpripl1, Tfeb, Crebbp, Ciz1, Ptov1, Rnf26, Ints1, Pgbd5, Setd1b, Uckl1, Bcl2l1, Mllt1, Nucb1, Septin5, Mobp, Tubb2a, Rnf220, Cideb, Mdh2, Rfxank, Ogdh, Man2b2, Usp36, Abhd14a,
ZNF444, Mapre3, Cntn3, Rffl, Atp10b, Abcb9, Slc17a4, Tmem161a, Phf13, Dxo, Ccdc6, Stxbp2, Fgf5, Nr2c2ap, Dpagt1, Spen, Cd151, Fzr1, Llgl1, Fam222b, Hspbp1, Ntrk1, Srm, Pou6f1, Cpne5,
Alg10, Traf7, Nans, Pidd1, Dhps, Polr3c, Klhdc3, Esrp2, Fbxl14, Vangl2, Spink14, Slc61a1, Nt5dc2, Ap3d1, Tbl3, Pitpnm1, Galns, Slc25a22, Rela, Get4, Hspa1a, Zfp687, Shroom1, Osbpl7, Eif4ebp1,
Sco2, Pex14, Ruvbl2, Tmem238, Wwox, Mgst3, Rpusd1, Amdhd2, Dtnb, Gba1, Lzts3, Tjp3, Stub1, Itgb5, Sf1, Anp32b, Wbp1l, Simc1, Arhgdia, Rhog, Zfp574, Rara, Comtd1, Fbxl8, Lpar2,
Dmwd, Zfpl1, Strip1, Fnbp4, Bcl3, Arl2, Vegfb, Tbc1d10b, Slc6a9, Nckipsd, Nsfl1c, Ahdc1, Bcan, Sigmar1, Espn, Spon2, Adissp, Dock6, Napa, Plbd2, Kcna4, Trrap, Renbp, Mab21l3, Zbtb42,
Zfp703, Rplp0, Acot7, Nup62, Tob2, Tmem248, Mkrn2os, Hmga2, Polm, Ticam1, Slc26a3, Abhd17a, Zswim5, Cadps, Nisch, Phf21a, Mcidas, Prr12, Sertm1, Eefsec, Ankrd54, Ccdc24, Nup188, Tubgcp6, Nkx3-1,
Col5a3, Pcnx3, Smarcd1, Dapk3, Smg9, Tmem151b, Casz1, Stk40, Pcdh1, Tsg101, Flot2, Mrgpre, Anapc16, Ankrd34c, Dnajb2, Stard3, Ppcdc, Zbtb12, B4galt5, Cdc42ep1, Tmem11, Snap91, Notch1, Tjap1, Sec24b,
Dll1, Ephx3, Dvl3, Gnb1, Pla2g6, Abhd4, Dnase1l2, Cs, Cdhr5, Slc39a5, Gatd1, Trappc14, Tpra1, Frmd8, Cpsf1, Rufy1, Tcirg1, Ywhah, Scaf4, Galnt9, Fbxw8, Ankrd52, Leng8, Tle5, Samd4b,
E2f1, Btbd16, Spaca6, Txnrd1, Mlf2, Prr3, Lrrc28, Galk1, Siah2, Cherp, Tle2, Elac2, Tbkbp1, ZNF362, Tbc1d24, Mycl, Ipo8, Carm1, Kcnh4, Flt3l, Clpp, Smarcb1, Iffo1, Furin, Tpi1,
Tmem222, Bicra, Olfm2, Sgsm3, Ncapd2, Preb, Ino80e, Flot1, Tmem39b, Cdk2ap1, Tnfrsf11a, Men1, Lrp8, Snrpc, Zfhx2, Fkrp, Baiap2, Zfp385a, Tmem201, Fiz1, Gas6, Wasf3, Iffo2, Dcbld2, Arhgef16,
ZNF358, Zswim1, Tmem250, Rnase13, Snta1, Vldlr, Erf, Nprl3, Hdac1, Bst2, Nfatc2, Sh3rf3, Plet1, Noc4l, Pcgf2, Cox10, Mepce, Tmem51, Slc25a39, Glmp, Capn15, Pik3r2, Plvap, Ints15, Sack1c,
Git1, Slc29a2, Soat2, Cdc42bpb, Fignl2, Hspb1, Aldh1l2, Gnb2, Gpn2, Aco2, Zfp653, Nenf, Fbxl18, Mmp14, Slc7a3, Actb, Cdk20, Tarbp2, Rtl1, Lamp1, Atxn2l, OR12D3, Fbxo44, Klc2, Ak9,
Rnf187, Scyl1, Cactin, Upp1, Ap1m1, Traf4, Sh2b2, Usb1, Puf60, Git2, Pyroxd2, Pkmyt1, Dvl2, Thra, Vps51, Gfod2, Ube2v1, Mri1, Sfswap, Slc25a37, P4ha3, Chrdl2, Mex3d, Pgs1, Zyx,
Jup, Maz, Laptm4b, Plin4, Slc18a1, Gapdh, Rxrb, Man2c1, Mast1, Wdr24, Pcdhgc4, Dpp7, Csnk1g2, 2510039O18Rik, Cic, Tll1, Alg3, Cfl1, Fgf22, Strada, Tm6sf2, Brd4, Upf1, Zfp335, Tmc6,
Ddx39b, Ap5z1, Nek6, Kcnh3, Mtf1, Tmem176b, Akt1s1, Rnf114, Tlcd5, Tubb4a, Hyou1, Zfpm1, Slc39a7, Tkfc, Rnf19b, Nectin1, Smg5, Kyat1, Isg20, Med15, Dpf2, Gpaa1, Grina, Gga3, Abca7,
Muc19, Pgap6, Gmppa, Zfp511, Adat3, Iqank1, Raf1, Crtc3, Sap130, Mgat4b, Ehmt2, Dnajb12, Npepl1, Calm3, Gigyf1, Fastk, Extl1, Hgs, Gal3st1, Mroh1, Tubal3, Nop9, Elovl5, Pfn1, B3gat3,
Ercc2, Tmbim1, Ezh1, Slc25a28, Lime1, Insig2, Noc2l, Plcb3, Ephx1, Poldip3, Reep4, Otub1, Pgls, Med9, Pycr1, Sec61a1, Agap1, Cd40, Atg9a, Oxtr, Atxn7l2, Rabep2, Lrwd1, Rnf126, Rhou,
Xrcc3, Grn, Bin1, Retreg2, Mospd3, Rnf25, Dnm2, Araf, Klhl22, Supt5, Msh4, Tuba1c, Fkbp8, Ppp1r16a, Trim8, Btbd2, Ltb4r1, Trip10, Ppp1r13l, Cln3, Sh2b1, Tead3, Clk2, Scn1b, Zfp513,
Endov, Snca, Gas2l1, Yipf2, Srcap, Sgf29, Ccm2, Zfp90, Actr1b, Plcxd1, Slc68a1, Cln6, Prdm12, Cdt1, Tor2a, Zfhx3, Psmd4, Clk3, Rimbp2, Peg10, Ndufb2, Cda, Slc7a7, Eif4h, Slc66a1,
Mlst8, Mavs, Pde4a, Adamtsl5, Tmem150a, Mib2, Specc1, Marchf4, Ranbp3, Rexo1, Mrps18b, Tbc1d17, Col15a1, Neurl4, Lrp5, Arsa, Pde6h, Kcnc3, Clpb, Eif6, Mab21l4, Ttll12, Acsbg2, Atp2b2, Lrrc20,
Zfp771, Sema4g, Plppr3, Ywhaz, Cys1, Matcap1, Tysnd1, Tmem98, Fibp, Bsg, Spata2, Zfp691, Slc35c1, Itpk1, Samd14, Slc9a8, Fam193b, Ptbp1, Snx33, Zfp219, Agpat1, Ubap1, Tmem116, Snapc4, Eri3,
Mark2, Mef2d, Prkab1, Tmem115, Steap3, Dtx2, Ncoa6, Gins2, Pwwp2b, Ca2, Hcfc1, Yif1b, Psmd3, Txn2, ZNF777, Josd2, Atp9a, Pigt, Psph, Tmem82, Mrpl4, Lpcat3, Pcbp3, Cul9, Sertad1,
Tmem184b, Supt6, Usp19, Emc10, Sac3d1, Actn2, Ctsb, Zfp428, Eif2b2, H13, Pus1, Iglon5, Rae1, Natd1, Fhip2b
